Gene set: 9hr benzbromarone
Species: Rattus norvegicus
Database: Enrichr library TG GATES 2020
Set type: genes differentially expressed in rat or human cells and tissues after a compound
Resource: https://toxico.nibiohn.go.jp/english/

Genes (395):
Abcb1a, Abcg2, Abcg5, Abcg8, Abhd1, Abhd15, Abhd16a, Abhd2, Abhd6, Ablim3, Acaa2, Acad11, Acat1, Acbd6, Aco1, Aco2, Acot1, Acot2, Acot3, Acot4, Acot7, Acot8, Acsl1, Acsl3, Acsm5,
Actn1, Adam22, Adgrg2, Adh1c, Adh7, Adipor2, Aen, Aff1, Aig1, Akap8l, Alas1, Aldh1a1, Aldh1a7, Ammecr1l, Angptl4, Ankhd1, Apoa5, Apobec1, Aqp8, Por, Arhgap26, Arhgap42, Arhgef26, Arhgef3, Atosa,
Atp2b1, Avpr1a, B4galt1, Bbs2, Bckdk, Bcl6, Bhlhe40, Bmf, Bnip3, C2cd2l, Cacna2d3, Cadm1, Caprin1, Carhsp1, Cars1, Ccnd1, Cct6a, Cd74, Cdc50b, Cfap20, Chka, Ciao2b, Cited2, Cldn10, Clec4a3,
Colq, Cmtm8, Coq10a, Coq8a, Coro1a, Cpt1b, Cpt2, Crat, Creb3l3, Crem, Crip2, Crls1, Crot, Crybg2, Csrp1, Csrp2, Ctf1, Cwc25, Cxcl12, Cyfip2, Cyp17a1, Cyp26a1, Cyp26b1, Cyp2f4, Cyp2j4,
Cyp4a1, Cyp4a3, Dab1, Dact2, Dcaf6, Ddc, Decr1, Decr2, Dhrs7, Dpy19l3, Dtx3l, Dusp1, Dynlt3, Ech1, Eci1, Eci2, Ednra, Efna5, Ehhadh, Eif1a, Eif2ak3, Eif2b2, Elapor1, Elovl6, Emc6,
Enc1, Esrrg, Etl4, Extl1, Faap20, Fbxl17l1, Fbxo21, Fcer1g, Fcgr3a, Fem1a, Fmo3, Fnbp4, Foxn3, Foxo3, Fzd1, G0s2, Gadd45b, Galnt11, Gas6, Gbp2, Gbp7, Gck, Gde1, Glt1d1, GM14744,
Gnpnat1, Golph3l, Gpcpd1, Gsap, Gtf2b, Gucy1b2, Gys2, H6pd, Hacl1, Hadha, Hadhb, Hamp, Hao2, Hdc, Hectd1, Hes6, Hhex, Hjv, Hpse, Hsdl2, Hspa1a, Hspb8, Ibtk, Ier3, Igdcc3,
Igfbp2, Impa2, Inhba, Inpp1, Irf2bp2, IRGM1, Irx1, Kat2b, Kcnj15, Kif20b, Klf11, Klf12, Klhdc7a, Kmo, Kmt2e, Kmt5a, Krt18, Lgalsl, Lgr4, Limk2, Lims2, Lin7a, Lipe, Litaf, LOC100910973,
LOC100912622, LOC102546784, LOC102546992, LOC102554026, Lonp2, Lpcat3, Lpin1, Lrp3, Lrp5, Lrrfip1, Lrrn4, Lss, Lurap1l, Ly75, Lysmd3, Mafb, Map7d1, Mapkapk3, Mcrip2, Mga, Mgarp, Mgat2, Mgat4b, Mgll, Mical2,
Miox, Mis18a, Mitd1, Mlycd, Mocs2, Mospd2, Mta1, Myo5b, Myo6, Nabp1, Naga, Nap1l1, Nat8, Nat8f4, Nbn, Nceh1, Ndc1, Ndst1, Nedd4l, Nim1k, Nkiras1, Nostrin, Slc66a2, Nr1i3, Nr3c1,
Nrep, Nt5e, Oaf, Oaz2, Ocln, Olr59, Onecut1, Oplah, Osbpl11, Otub2, Otud1, Pald1, Palmd, Pank1, Panx1, Parp9, Pcnx4, Pctp, Pex11a, Pex14, Pex19, Pfkfb1, Pgrmc2, Phlda3, Phtf1,
Pigu, Pik3r1, Pklr, Pkp2, Plcxd2, Pld4, Plekha1, Plin2, Plxnb1, Pmm1, Pnkd, Pnpla8, Ppcs, Ppm1k, Ppp1r14a, Ppp1r3b, Ppp2r2d, Prcp, Prkab1, Prkcb, Prune2, Psat1, Ptdss2, Ptger3, Ptpa,
Ptprf, Qpct, R3hdm2, Rab30, Rab8b, Rarb, Rarres1, Rassf8, Rb1, Rcan1, Rnf138, Rnf144b, Rnf8, RT1-Ba, RT1-Da, Rtn4rl1, Rtn4rl2, Rxrg, S1pr1, Scly, Sdc4, Sh3bgrl2, Skil, Slbp, Slc13a4,
Slc16a1, Slc16a13, Slc17a4, Slc22a5, Slc25a20, Slc25a23, Slc25a42, Slc41a2, Slc43a1, Slc46a3, Slc4a4, Slc6a9, Smc6, Snx10, Snx24, Socs2, Sorbs1, Sorl1, Spmip11, Spon2, St3gal1, St6galnac4, Stac3, Stim2, Stk24,
Stxbp6, Sun2, Tbcel, Tbl1x, Tbl1xr1, Tcea3, Tcf7l1, Tcf7l2, Tec, Tent5a, Them7, Thrsp, Timm10b, Tlcd4, Tmed5, Tmem120a, Tmem144, Tmem14c, TMEM170, Tmem86a, Tom1l2, Tor3a, Tp53i13, Tpst1, Trib3,
Trim5, Tsc22d1, Tspyl4, Txnip, Ugdh, Ugp2, Ulk2, Usp38, Vcl, Vnn1, Vwa8, Wfdc3, Zbtb20, Zfp260, Zfp266, Zfp367, Zfp592, Zfp697, ZMIZ1OS1, Zyg11b
